Organism: Mus musculus
Source: Enrichr library Disease Perturbations from GEO
Set type: genes differentially expressed in disease samples or models against controls
Resource: http://www.ncbi.nlm.nih.gov/geo/

Up-regulated or higher (466):
4833439L19Rik, Aamp, Abcb4, Abcf1, Acaa2, Acadm, Aco2, Acyp2, Adipor2, Adsl, Ahnak, AI464131, Aifm1, Ak1, Akirin2, Amd2, Amot, Anapc5, Angptl2, Ankrd1, Ankrd2, Anxa11, Ap1ar, Ap4s1, App,
Arf1, Arfgap2, Arih1, Arl1, Arl2bp, Art3, Atf4, Atl2, Atp1a2, Atp1b3, Atp2a2, Atp5f1c, Atp5mj, Atp6v0c, Atp6v1g1, AU040320, Azin1, Bag3, Banf1, Bmi1, Bnip3, Bpnt2, Brox, Btbd1, Bzw2,
Ca3, Cab39, Cacna1s, Calm1, Camk2b, Capns1, Cct4, Cd151, Cd59a, Cdc42, Cebpb, Cfl2, Chchd10, Chd4, Chmp4b, Cisd1, Cited2, Ckmt2, Clic4, Clip1, Clip4, Cltc, Cnbp, Cog6, Coq10a,
Coq9, Cox17, Cox5b, Cox8b, Crat, Cript, Cryab, Csde1, Csnk1g2, Csrp3, Cst3, Ctdsp2, Ctnnb1, Ctsd, Cyc1, Cystm1, Dbi, Dctn1, Dcun1d5, Dffa, Dhrs7, Dnaja3, Dpm1, Dvl1, Dynll1,
Dynll2, Dyrk1a, Eef1a1, Egln1, Egln2, Eid1, Eif1, Eif1b, Eif2s3x, Eif3c, Eif3d, Eif3j1, Eif4a2, Emp1, Eprs1, Erh, Etfa, Fabp3, Fastk, Fem1a, Fhl1, Fkbp1a, Flii, Fth1, Ftl1-ps2,
Fxyd1, Fyttd1, Gabarapl1, Gadd45g, Gatd3a, Ghitm, Gm10709, Gm11353, Gm11847, Gm14326, Gm15772, GM19491, GM19558, Gm3724, Gm6570, Golga4, Gorasp2, Gpam, Gpc1, Grina, Gsk3a, Gsn, Gstk1, Gys1, H19,
H1f2, H2-Q7, H2af-ps2, H2bc4, H3c14, H3f3b, Hadh, Hadhb, Hdgf, Hdlbp, Herc1, Hif1a, Higd2a, Hk2, Hmgn1, Hnrnpa2b1, Hsp90ab1, Hspa1a, Hspa1l, Hspa9, Hspb2, Hspb8, Hspd1, Hsph1, Iars1,
Idh2, Idh3a, Ifi27, Ilrun, Inppl1, Isca1, Itgb1, Itm2b, Bri3, Jtb, Jund, Kat2b, Kif1b, Kif1c, Klf9, Klhl21, Kpna1, Kpna3, Lamp1, Lamtor1, Laptm4a, Larp4b, Lats2, Ldb3, Dld,
Lims1, Lmna, Lmo7, LOC674800, Lpl, Lpp, Lrba, Lsm14b, Macf1, Maf1, Map1lc3a, Map2k3, Mapk12, Mapkapk2, Mbnl1, Mdh2, Mef2d, Mfge8, Mgst3, Mknk2, Mlf1, Mllt3, Morf4l1, Morf4l2, Pfn2,
Mrfap1, Mrpl18, Mrpl43, Mrpl52, Mrps17, Msrb1, Mt2, Mtch2, Myf6, Myh14, Myh7, Myl12b, Myl2, Myl3, Myo10, Myod1, Myom1, Myom2, Naa60, Ncbp2as2, Ncor2, Ndfip1, Ndufa2, Ndufa5, Ndufa7,
Ndufa9, Ndufb2, Ndufb3, Ndufc1, Ndufs1, Ndufs3, Ndufs5, Ndufs6, Ndufv1, Nek7, Nfatc1, Nfe2l1, Nfib, Nfic, Nfix, Nnt, Nrap, Nrdc, Nrip1, Nucleolin, Nutf2, Oaz1-ps, Oaz2, Padi2, Paip2b,
Park7, Pcbp1, Pdha1, Pdhb, Pdlim1, Pdlim3, Phb2, Phka1, Phtf2, Phyh, Plec, Plekhb2, Pnpla2, Polr2g, Polr2m, Ppm1a, Ppm1b, Ppp1cb, Ppp2r5a, Ppp3ca, Pptc7, Prdx1, Prdx3, Prdx6, Prkar1a,
Prmt1, Prnp, Prpf19, Psma2, Psma3, Psma4, Psma6, Psma7, Psmb3, Psmb6, Psmb7, Psmc6, Psmd12, Psmd4, Psmd6, Psmd7, Ptcd2, Ptp4a1, Ptp4a2, Qdpr, Qki, Rab18, Rab28, Rac1, Rack1,
Rad21, Raf1, Ramp1, Ran, Rars2, Rbbp7, Rbm3, Rbm38, Rbx1, Rcan1, Rdx, Rere, Retreg1, Rhoq, Rmnd5a, Rnasek, Rnf10, Rnf11, Rnf14, Rnf141, Romo1, Rpl13, Rpl19, Rpl23a, Rpl34,
Rpl36, Rpl41, Rpl6, Rpl7, Rplp0, Rps18-ps6, Rps2, Rps26, Rps6, Rps7, Rraga, Rtn2, Rtn4, S100a6, Sar1a, Saraf, Satb1, Schip1, Scn1b, Sdhaf1, Sdhc, Sdhd, Selenot, Sem1, Septin7,
Serinc3, Serpinb6a, Sgcg, Sgta, Slc12a2, Slc25a11, Slc25a20, Slc25a36, Slc2a4, Slc35b1, Slc66a2, Slmap, Smdt1, Smndc1, Smpd1, Smyd1, Snrpd2, Snx3, Sqstm1, Add1, Srpk3, Srsf2, Sspn, Ssr3, St3gal5,
Stk40, Stmp1, Strn3, Sucla2, Sumo1, Sumo3, Sun2, Svil, Sypl1, Tab2, Timm17a, Tmed2, Tmed4, Tmem119, Tmem38b, Tmod3, Tnks2, Tnnc1, Tnni1, Tnnt1, Tom1, Tpm2, Tpm3, Tpp1, Traf3,
Trp53inp2, Tsnax, Tuba1a, Tuba1b, Twf2, Txn2, U2af2, Ubac1, Ubap2, Ubc, Ube2b, Ube2g1, Ube2r2, Ubl3, Ubr4, Ugp2, Uqcc1, Uqcr10, Uqcrc1, Uqcrq, Usp2, Vamp5, Vbp1, Vcp, Vps4a,
Wbp1, Wbp1l, Wdr1, Wfs1, Wnk1, Wsb2, Xirp1, Xpr1, Ybx1, Ypel3, Ywhag, Zc3h14, Zfand5, Zfand6, Zfp703, Zmynd11

Down-regulated or lower (134):
- Acta1 (actin alpha 1, skeletal muscle)
- Actg1 (actin, gamma, cytoplasmic 1)
- Adam5 (a disintegrin and metallopeptidase domain 5)
- AI314034 (expressed sequence AI314034)
- Aldoa (aldolase A, fructose-bisphosphate)
- Hap1 (huntingtin-associated protein 1)
- Aqp4 (aquaporin 4)
- Arf5 (ARF GTPase 5)
- Arglu1 (arginine and glutamate rich 1)
- Art1 (ADP-ribosyltransferase 1)
- Atox1 (antioxidant 1 copper chaperone)
- Atp2a1 (ATPase, Ca++ transporting, cardiac muscle, fast twitch 1)
- Atp5f1a (ATP synthase F1 subunit alpha)
- Atp5mk (ATP synthase membrane subunit k)
- Atp5pf (ATP synthase peripheral stalk subunit F6)
- BC017643
- BC026585
- Btg2 (BTG anti-proliferation factor 2)
- Casq1 (calsequestrin 1)
- Cd74 (CD74 antigen (invariant polypeptide of major histocompatibility complex, class II antigen-associated))
- Chchd3 (coiled-coil-helix-coiled-coil-helix domain containing 3)
- Ckm (creatine kinase, muscle)
- Cox6a2 (cytochrome c oxidase subunit 6A2)
- Cox6c (cytochrome c oxidase subunit 6C)
- Cox7a1 (cytochrome c oxidase subunit 7A1)
- Cox7c (cytochrome c oxidase subunit 7C)
- Creb3l1 (cAMP responsive element binding protein 3-like 1)
- Crybb2 (crystallin, beta B2)
- Cs (citrate synthase)
- Cyfip2 (cytoplasmic FMR1 interacting protein 2)
- Cyp2c39 (cytochrome P450, family 2, subfamily c, polypeptide 39)
- Dcn (decorin)
- Dusp1 (dual specificity phosphatase 1)
- Eci1 (enoyl-Coenzyme A delta isomerase 1)
- Eef1a2 (eukaryotic translation elongation factor 1 alpha 2)
- Elob (elongin B)
- Eno3 (enolase 3, beta muscle)
- Erv4 (endogenous retroviral sequence 4 (with leucine tRNA primer))
- Fos (Fos proto-oncogene, AP-1 transcription factor subunit)
- Fosb (Fos B proto-oncogene, AP-1 transcription factor subunit)
- Foxo4 (forkhead box O4)
- Gapdh (glyceraldehyde-3-phosphate dehydrogenase)
- Gltp (glycolipid transfer protein)
- Gm10221 (predicted gene 10221)
- Gm12693 (predicted gene 12693)
- Gm14632 (predicted gene 14632)
- GM19286
- Gm2889 (predicted gene 2889)
- Gm4983 (predicted gene 4983)
- Gm9222 (predicted gene 9222)
- Gng5 (G protein subunit gamma 5)
- Gpd1 (glycerol-3-phosphate dehydrogenase 1 (soluble))
- Gpr12 (G-protein coupled receptor 12)
- Hba-a1 (hemoglobin alpha, adult chain 1)
- Hba-a2 (hemoglobin alpha, adult chain 2)
- Hbb-b1 (hemoglobin, beta adult major chain)
- Hcn2 (hyperpolarization-activated, cyclic nucleotide-gated K+ 2)
- Hgs (HGF-regulated tyrosine kinase substrate)
- Htra2 (HtrA serine peptidase 2)
- Ift88 (intraflagellar transport 88)
- Igf2bp2 (insulin-like growth factor 2 mRNA binding protein 2)
- Ighv7-2 (immunoglobulin heavy variable 7-2)
- Immt (inner membrane protein, mitochondrial)
- Inpp4a (inositol polyphosphate-4-phosphatase, type I)
- Ldha (lactate dehydrogenase A)
- Limk1 (LIM domain kinase 1)
- Mb (myoglobin)
- Mbd3 (methyl-CpG binding domain protein 3)
- Mcrip1 (MAPK regulated corepressor interacting protein 1)
- Med22 (mediator complex subunit 22)
- Med27 (mediator complex subunit 27)
- Mrpl30 (mitochondrial ribosomal protein L30)
- Mt3 (metallothionein 3)
- Myh1 (myosin, heavy polypeptide 1, skeletal muscle, adult)
- Myh4 (myosin, heavy polypeptide 4, skeletal muscle)
- Myl1 (myosin, light polypeptide 1)
- Myoz1 (myozenin 1)
- Ndufa13 (NADH:ubiquinone oxidoreductase subunit A13)
- Ndufb5 (NADH:ubiquinone oxidoreductase subunit B5)
- Ndufb8 (NADH:ubiquinone oxidoreductase subunit B8)
- Nipsnap2 (nipsnap homolog 2)
- Nomo1 (nodal modulator 1)
- Ogdh (oxoglutarate (alpha-ketoglutarate) dehydrogenase (lipoamide))
- Pdk4 (pyruvate dehydrogenase kinase, isoenzyme 4)
- Pelo (pelota mRNA surveillance and ribosome rescue factor)
- Pfkm (phosphofructokinase, muscle)
- Pgam2 (phosphoglycerate mutase 2)
- Pgk1 (phosphoglycerate kinase 1)
- Pgm2 (phosphoglucomutase 2)
- Pigr (polymeric immunoglobulin receptor)
- Pkm (pyruvate kinase, muscle)
- Pla2g1b (phospholipase A2, group IB, pancreas)
- Plcb1 (phospholipase C, beta 1)
- Plk3 (polo like kinase 3)
- Polr2a (polymerase (RNA) II (DNA directed) polypeptide A)
- Pvalb (parvalbumin)
- Reep5 (receptor accessory protein 5)
- Rhoc (ras homolog family member C)
- Rnf26 (ring finger protein 26)
- Rpl18 (ribosomal protein L18)
- Rpl21 (ribosomal protein L21)
- Rpl37 (ribosomal protein L37)
- Rpl7a (ribosomal protein L7A)
- Rplp1 (ribosomal protein lateral stalk subunit P1)
- Rps24 (ribosomal protein S24)
- Rps27rt (ribosomal protein S27, retrogene)
- Rps28 (ribosomal protein S28)
- Rps3a1 (ribosomal protein S3A1)
- Slc37a4 (solute carrier family 37 (glucose-6-phosphate transporter), member 4)
- Slc39a4 (solute carrier family 39 (zinc transporter), member 4)
- Sod1 (superoxide dismutase 1, soluble)
- Sprr1b (small proline-rich protein 1B)
- Sprr2e (small proline-rich protein 2E)
- Sprr2g (small proline-rich protein 2G)
- Tef (thyrotroph embryonic factor)
- Tff1 (trefoil factor 1)
- Thap4 (THAP domain containing 4)
- Timp1 (tissue inhibitor of metalloproteinase 1)
- Tmem250 (transmembrane protein 250)
- Tmem70 (transmembrane protein 70)
- Tmsb4x (thymosin, beta 4, X chromosome)
- Tnnc2 (troponin C2, fast)
- Tnnt3 (troponin T3, skeletal, fast)
- Tpt1 (tumor protein, translationally-controlled 1)
- Tradd (TNFRSF1A-associated via death domain)
- Trim43b (tripartite motif-containing 43B)
- Tspo (translocator protein)
- Tubb3 (tubulin, beta 3 class III)
- Tyms-ps (thymidylate synthase, pseudogene)
- U90926 (cDNA sequence U90926)
- Ubb (ubiquitin B)
- Uqcrb (ubiquinol-cytochrome c reductase binding protein)
- Zc3h3 (zinc finger CCCH type containing 3)
- Zfp94 (zinc finger protein 94)

Gene list: Nemaline Myopathy C0206157 mouse GSE3384 sample 317
Study: GSE3384
